# TAE 226

Organism: Homo sapiens
Source: Enrichr library Proteomics Drug Atlas 2023
Set type: proteins whose abundance changes after treatment with a compound
Resource: https://www.nature.com/articles/s41587-022-01539-0

Up-regulated or higher (145):
- ABHD4 (abhydrolase domain containing 4, N-acyl phospholipase B)
- ABTB1 (ankyrin repeat and BTB domain containing 1)
- ACAD10 (acyl-CoA dehydrogenase family member 10)
- ACSF2 (acyl-CoA synthetase family member 2)
- ALDH2 (aldehyde dehydrogenase 2 family member)
- ALDH6A1 (aldehyde dehydrogenase 6 family member A1)
- APOBEC3F (apolipoprotein B mRNA editing enzyme catalytic subunit 3F)
- APOE (apolipoprotein E)
- ARG2 (arginase 2)
- ATP5IF1 (ATP synthase inhibitory factor subunit 1)
- CABLES1 (Cdk5 and Abl enzyme substrate 1)
- CBX7 (chromobox 7)
- CCDC158 (coiled-coil domain containing 158)
- CCN2 (cellular communication network factor 2)
- CD55 (CD55 molecule (Cromer blood group))
- CDKN1A (cyclin dependent kinase inhibitor 1A)
- CDKN1B (cyclin dependent kinase inhibitor 1B)
- CHKB (choline kinase beta)
- CLK1 (CDC like kinase 1)
- CLK2 (CDC like kinase 2)
- CLK3 (CDC like kinase 3)
- CLK4 (CDC like kinase 4)
- COL11A1 (collagen type XI alpha 1 chain)
- COL14A1 (collagen type XIV alpha 1 chain)
- COL17A1 (collagen type XVII alpha 1 chain)
- COL6A3 (collagen type VI alpha 3 chain)
- COQ8A (coenzyme Q8A)
- CPLANE1 (ciliogenesis and planar polarity effector complex subunit 1)
- CPN1 (carboxypeptidase N subunit 1)
- CTBS (chitobiase)
- CTHRC1 (collagen triple helix repeat containing 1)
- CYP24A1 (cytochrome P450 family 24 subfamily A member 1)
- DDB2 (damage specific DNA binding protein 2)
- DHRS2 (dehydrogenase/reductase 2)
- DLEC1 (DLEC1 cilia and flagella associated protein)
- DNAAF3 (dynein axonemal assembly factor 3)
- DNASE2 (deoxyribonuclease 2, lysosomal)
- ENPP5 (ectonucleotide pyrophosphatase/phosphodiesterase family member 5)
- F13A1 (coagulation factor XIII A chain)
- F2 (coagulation factor II, thrombin)
- F5 (coagulation factor V)
- FAM107B (family with sequence similarity 107 member B)
- FAM120C (family with sequence similarity 120 member C)
- FBXL8 (F-box and leucine rich repeat protein 8)
- FDXR (ferredoxin reductase)
- FGG (fibrinogen gamma chain)
- FN1 (fibronectin 1)
- FUCA1 (alpha-L-fucosidase 1)
- FZD2 (frizzled class receptor 2)
- GDAP1 (ganglioside induced differentiation associated protein 1)
- GDF15 (growth differentiation factor 15)
- GRB7 (growth factor receptor bound protein 7)
- GRN (granulin precursor)
- GSTA1 (glutathione S-transferase alpha 1)
- H1-0 (H1.0 linker histone)
- H1-4 (H1.4 linker histone, cluster member)
- H6PD (hexose-6-phosphate dehydrogenase/glucose 1-dehydrogenase)
- HAL (histidine ammonia-lyase)
- HECA (HECA ribonucleoprotein granule regulator)
- HINFP (histone H4 transcription factor)
- ICAM5 (intercellular adhesion molecule 5)
- IFRD1 (interferon related developmental regulator 1)
- IGFBP3 (insulin like growth factor binding protein 3)
- IGFBP5 (insulin like growth factor binding protein 5)
- INHBA (inhibin subunit beta A)
- IRS2 (insulin receptor substrate 2)
- KIAA1191 (KIAA1191)
- LAMB2 (laminin subunit beta 2)
- LMBRD1 (LMBR1 domain containing 1)
- MDM2 (MDM2 proto-oncogene)
- MEGF8 (multiple EGF like domains 8)
- MR1 (major histocompatibility complex, class I-related)
- MTHFR (methylenetetrahydrofolate reductase)
- NAA80 (N-alpha-acetyltransferase 80, NatH catalytic subunit)
- NDRG1 (N-myc downstream regulated 1)
- NDUFA11 (NADH:ubiquinone oxidoreductase subunit A11)
- NEIL1 (nei like DNA glycosylase 1)
- NEO1 (neogenin 1)
- NIPSNAP3A (nipsnap homolog 3A)
- NKAPD1 (NKAP domain containing 1)
- NR3C1 (nuclear receptor subfamily 3 group C member 1)
- NR4A2 (nuclear receptor subfamily 4 group A member 2)
- NRXN3 (neurexin 3)
- NUDT18 (nudix hydrolase 18)
- PBXIP1 (PBX homeobox interacting protein 1)
- PCIF1 (phosphorylated CTD interacting factor 1)
- PCK2 (phosphoenolpyruvate carboxykinase 2, mitochondrial)
- PCMTD2 (protein-L-isoaspartate (D-aspartate) O-methyltransferase domain containing 2)
- PDCD4 (programmed cell death 4)
- PDLIM3 (PDZ and LIM domain 3)
- PIEZO2 (piezo type mechanosensitive ion channel component 2)
- PLCD1 (phospholipase C delta 1)
- PLD3 (phospholipase D family member 3)
- PLEK (pleckstrin)
- PLIN2 (perilipin 2)
- PNPLA2 (patatin like domain 2, triacylglycerol lipase)
- PPL (periplakin)
- PSAP (prosaposin)
- PSMC1 (proteasome 26S subunit, ATPase 1)
- RBCK1 (RANBP2-type and C3HC4-type zinc finger containing 1)
- RBL2 (RB transcriptional corepressor like 2)
- REPS2 (RALBP1 associated Eps domain containing 2)
- RNASE4 (ribonuclease A family member 4)
- RNF13 (ring finger protein 13)
- RNF167 (ring finger protein 167)
- RTN2 (reticulon 2)
- SDHAF4 (succinate dehydrogenase complex assembly factor 4)
- SEMA3C (semaphorin 3C)
- SHFL (shiftless antiviral inhibitor of ribosomal frameshifting)
- SIX5 (SIX homeobox 5)
- SKIL (SKI like proto-oncogene)
- SLC16A6 (solute carrier family 16 member 6)
- SLC26A11 (solute carrier family 26 member 11)
- SLC49A4 (solute carrier family 49 member 4)
- SLFN5 (schlafen family member 5)
- SMPDL3B (sphingomyelin phosphodiesterase acid like 3B)
- SPATA13 (spermatogenesis associated 13)
- SRD5A3 (steroid 5 alpha-reductase 3)
- SRSF9 (serine and arginine rich splicing factor 9)
- SULF2 (sulfatase 2)
- SYTL1 (synaptotagmin like 1)
- TBX3 (T-box transcription factor 3)
- TCEA2 (transcription elongation factor A2)
- TFDP2 (transcription factor Dp-2)
- TFPI (tissue factor pathway inhibitor)
- THBS1 (thrombospondin 1)
- TIMP3 (TIMP metallopeptidase inhibitor 3)
- TM7SF2 (transmembrane 7 superfamily member 2)
- TMPO (thymopoietin)
- TMT1A (thiol methyltransferase 1A)
- TMUB1 (transmembrane and ubiquitin like domain containing 1)
- TP53 (tumor protein p53)
- TP53I3 (tumor protein p53 inducible protein 3)
- TPP1 (tripeptidyl peptidase 1)
- TRIM2 (tripartite motif containing 2)
- TSPAN6 (tetraspanin 6)
- VTN (vitronectin)
- WHR1 (winged helix repair factor 1)
- WIPI1 (WD repeat domain, phosphoinositide interacting 1)
- WTAP (WT1 associated protein)
- XPC (XPC complex subunit, DNA damage recognition and repair factor)
- YPEL5 (yippee like 5)
- ZBTB3 (zinc finger and BTB domain containing 3)
- ZNF691 (zinc finger protein 691)
- ZSCAN32 (zinc finger and SCAN domain containing 32)

Down-regulated or lower (146):
- ACBD6 (acyl-CoA binding domain containing 6)
- AEN (apoptosis enhancing nuclease)
- AMD1 (adenosylmethionine decarboxylase 1)
- ANLN (anillin, actin binding protein)
- AURKA (aurora kinase A)
- BAIAP2 (BAR/IMD domain containing adaptor protein 2)
- BUB1 (BUB1 mitotic checkpoint serine/threonine kinase)
- BUB1B (BUB1 mitotic checkpoint serine/threonine kinase B)
- CASP2 (caspase 2)
- CCNA2 (cyclin A2)
- CCNB1 (cyclin B1)
- CCNB2 (cyclin B2)
- CCNE2 (cyclin E2)
- CCNF (cyclin F)
- CDC123 (cell division cycle 123)
- CDC20 (cell division cycle 20)
- CDC25B (cell division cycle 25B)
- CDC34 (cell division cycle 34, ubiquitin conjugating enzyme)
- CDC6 (cell division cycle 6)
- CDKN3 (cyclin dependent kinase inhibitor 3)
- CENPM (centromere protein M)
- CEP55 (centrosomal protein 55)
- CFAP54 (cilia and flagella associated protein 54)
- CIAO2B (cytosolic iron-sulfur assembly component 2B)
- CLSPN (claspin)
- CLTA (clathrin light chain A)
- CPA4 (carboxypeptidase A4)
- CSPP1 (centrosome and spindle pole associated protein 1)
- DLGAP5 (DLG associated protein 5)
- DNA2 (DNA replication helicase/nuclease 2)
- DNAJB5 (DnaJ heat shock protein family (Hsp40) member B5)
- DONSON (DNA replication fork stabilization factor DONSON)
- DTL (denticleless E3 ubiquitin protein ligase adapter)
- DUSP14 (dual specificity phosphatase 14)
- DUSP5 (dual specificity phosphatase 5)
- E2F2 (E2F transcription factor 2)
- ECD (ecdysoneless cell cycle regulator)
- EGR1 (early growth response 1)
- ENC1 (ectodermal-neural cortex 1)
- ESCO2 (establishment of sister chromatid cohesion N-acetyltransferase 2)
- ESPL1 (extra spindle pole bodies like 1, separase)
- ETS2 (ETS proto-oncogene 2, transcription factor)
- EXO1 (exonuclease 1)
- F3 (coagulation factor III, tissue factor)
- FADS1 (fatty acid desaturase 1)
- FAM111B (FAM111 trypsin like peptidase B)
- FANCM (FA complementation group M)
- FBXO5 (F-box protein 5)
- FDFT1 (farnesyl-diphosphate farnesyltransferase 1)
- GABARAPL2 (GABA type A receptor associated protein like 2)
- GCH1 (GTP cyclohydrolase 1)
- GEN1 (GEN1 structure-specific endonuclease)
- GMDS (GDP-mannose 4,6-dehydratase)
- GMNN (geminin DNA replication inhibitor)
- GTSE1 (G2 and S-phase expressed 1)
- HAS3 (hyaluronan synthase 3)
- HMGCR (3-hydroxy-3-methylglutaryl-CoA reductase)
- HMGCS1 (3-hydroxy-3-methylglutaryl-CoA synthase 1)
- IQCB1 (IQ motif containing B1)
- ITGB1BP1 (integrin subunit beta 1 binding protein 1)
- JUN (Jun proto-oncogene, AP-1 transcription factor subunit)
- KCTD12 (potassium channel tetramerization domain containing 12)
- KIF20B (kinesin family member 20B)
- KPNA2 (karyopherin subunit alpha 2)
- LDLR (low density lipoprotein receptor)
- LRR1 (leucine rich repeat protein 1)
- LRRK1 (leucine rich repeat kinase 1)
- MCM10 (minichromosome maintenance 10 replication initiation factor)
- MCPH1 (microcephalin 1)
- MELK (maternal embryonic leucine zipper kinase)
- MICA (MHC class I polypeptide-related sequence A)
- MKLN1 (muskelin 1)
- MLPH (melanophilin)
- MYBL2 (MYB proto-oncogene like 2)
- NAV2 (neuron navigator 2)
- NEK6 (NIMA related kinase 6)
- NES (nestin)
- NKIRAS1 (NFKB inhibitor interacting Ras like 1)
- OBI1 (ORC ubiquitin ligase 1)
- OBSL1 (obscurin like cytoskeletal adaptor 1)
- ODC1 (ornithine decarboxylase 1)
- PARPBP (PARP1 binding protein)
- PCLAF (PCNA clamp associated factor)
- PDP2 (pyruvate dehydrogenase phosphatase catalytic subunit 2)
- PHLDA2 (pleckstrin homology like domain family A member 2)
- PHLPP2 (PH domain and leucine rich repeat protein phosphatase 2)
- PIMREG (PICALM interacting mitotic regulator)
- PLK1 (polo like kinase 1)
- POLQ (DNA polymerase theta)
- PPRC1 (PPARG related coactivator 1)
- PRELID1 (PRELI domain containing 1)
- PRELID3B (PRELI domain containing 3B)
- PRR11 (proline rich 11)
- PTTG1 (PTTG1 regulator of sister chromatid separation, securin)
- RACGAP1 (Rac GTPase activating protein 1)
- RAD51 (RAD51 recombinase)
- RAD51AP1 (RAD51 associated protein 1)
- RAD54B (RAD54 homolog B)
- RAP1GAP (RAP1 GTPase activating protein)
- REEP1 (receptor accessory protein 1)
- REXO5 (RNA exonuclease 5)
- RFWD3 (ring finger and WD repeat domain 3)
- RPGRIP1L (RPGRIP1 like)
- RPS6KA2 (ribosomal protein S6 kinase A2)
- RPS6KA3 (ribosomal protein S6 kinase A3)
- RPS6KA6 (ribosomal protein S6 kinase A6)
- RRM2 (ribonucleotide reductase regulatory subunit M2)
- SACK1D (scaffolding CK1 anchoring protein D)
- SAPCD2 (suppressor APC domain containing 2)
- SASS6 (SAS-6 centriolar assembly protein)
- SCARA3 (scavenger receptor class A member 3)
- SCD (stearoyl-CoA desaturase)
- SEMA7A (semaphorin 7A (JohnMiltonHagen blood group))
- SHQ1 (SHQ1, H/ACA ribonucleoprotein assembly factor)
- SKP2 (S-phase kinase associated protein 2)
- SPAG5 (sperm associated antigen 5)
- SPC24 (SPC24 component of NDC80 kinetochore complex)
- SPRY4 (sprouty RTK signaling antagonist 4)
- STIL (STIL centriolar assembly protein)
- STMN3 (stathmin 3)
- SUV39H1 (SUV39H1 histone lysine methyltransferase)
- SYTL3 (synaptotagmin like 3)
- TET2 (tet methylcytosine dioxygenase 2)
- TIMM23 (translocase of inner mitochondrial membrane 23)
- TINAGL1 (tubulointerstitial nephritis antigen like 1)
- TK1 (thymidine kinase 1)
- TMEM102 (transmembrane protein 102)
- TNK1 (tyrosine kinase non receptor 1)
- TNS2 (tensin 2)
- TNS4 (tensin 4)
- TPK1 (thiamin pyrophosphokinase 1)
- TRIB1 (tribbles pseudokinase 1)
- TRPC4AP (transient receptor potential cation channel subfamily C member 4 associated protein)
- TTPA (alpha tocopherol transfer protein)
- TYMS (thymidylate synthetase)
- UBE2C (ubiquitin conjugating enzyme E2 C)
- UBE2S (ubiquitin conjugating enzyme E2 S)
- UBE2T (ubiquitin conjugating enzyme E2 T)
- UCK2 (uridine-cytidine kinase 2)
- USP1 (ubiquitin specific peptidase 1)
- USP37 (ubiquitin specific peptidase 37)
- VHL (von Hippel-Lindau tumor suppressor)
- WDR76 (WD repeat domain 76)
- ZMYND19 (zinc finger MYND-type containing 19)
- ZRANB1 (zinc finger RANBP2-type containing 1)
- ZUP1 (zinc finger containing ubiquitin peptidase 1)
